# MAP2K2 CPC018 HT29 6H:BRD-K12244279-001-02-5:10

Organism: Homo sapiens
Source: KEA3, L1000FWD kinase drug targets library
Content: genes that change under drugs that target the kinase (L1000)

Genes (456):
ABCB6, ABCC6, ABCE1, ACKR3, ACTN1, ADAM19, ADGRE5, ADGRL2, ADO, ADORA2B, AEN, AIM2, AKAP12, AKR1B10, AKR1C1, AKR1C2, AKR1C3, ALDH1A3, ALDH6A1, AMD1, AMPD2, ANK2, ANKMY2, ANO1, ANPEP,
ANXA1, ANXA9, APLP2, AREG, ARL4C, ARMCX6, ASPM, ATP2A2, ATP5PD, ATP6V1A, AXIN1, BAZ1A, BCL6, BEX1, BMP2, BOP1, BRD8, BRIX1, BYSL, C3, CAD, CALB1, CAPRIN2, CAST, CCDC85B,
CCDC86, CCN1, CCND1, CCNG2, CCT6A, CD36, CD55, CD9, CD99, CDC25A, CDC25C, CDC42EP3, CDK16, CDK19, CDKN1A, CDKN1B, CDKN1C, CDKN2C, CEACAM1, CEBPA, CENPE, CEP70, CHD7, CHERP, CHSY1,
CIRBP, CKAP4, CLEC11A, CNN3, CNOT8, COBLL1, COCH, COL15A1, COX6C, COX7B, CPNE1, CPS1, CREBL2, CRISPLD2, CSTA, CTPS1, CTSA, CXCL8, DAB2, DAPK1, DCBLD2, DDB2, DDIT4, DDX10, DDX17,
DDX18, DDX21, DHRS2, DIMT1, DKC1, DKK1, DLD, DNAJB4, DNTTIP2, DPH2, DUSP4, DUSP5, DUSP6, DUSP7, E2F3, E2F5, EEF1E1, EFNA1, EGFR, EGR1, EGR3, EIF2S1, EIF4A1, ELK3, ELOVL6,
EMP1, ENC1, ENPP1, ENPP2, EPB41L3, EPHA2, EPHX1, ERAP2, ERBB2, ERBB3, EREG, ETV5, EXOSC4, F2RL1, FABP5, FAM13A, FAM3C, FGFR3, FGL2, FHL2, FJX1, FKBP11, FOLR1, FOS, FOSB,
FOSL1, FOXO4, FTH1, G0S2, GABARAPL2, GABRE, GALNT3, GART, GATAD2A, GCH1, GEM, GEMIN4, GLS, GMDS, GNL3, GOLPH3L, GPNMB, GPX3, GPX4, GRN, GRPEL1, GRWD1, GTPBP4, GYPC, H2AZ2,
HBB, HBEGF, HBP1, HEATR1, HES1, HMGN3, HMMR, HMOX1, HOMER1, HOXC6, HSPA1A, HSPB1, ID4, IDH1, IER2, IER3, IFIT1, IGF1, IGF2BP3, IGHM, INPP1, IPO4, ITGA4, ITGA6, JAG1,
JUP, KCNJ16, KCNN4, KCTD12, KIF20A, KLF10, KLF4, KLF6, KLHDC2, KLHL24, KLK10, KLK11, KRT23, KRT5, LAPTM5, LDLR, LIF, LMO4, LOXL1, LRRC17, LRRC8B, LTF, MAFF, MAGEA3, MAGEA6,
MAK16, MAMLD1, MAOA, MAP1B, MAP2K3, MAT2A, MCL1, METTL1, MINDY1, MLLT3, MMP7, MRTO4, MTCL1, MTUS1, MVP, MYC, MYL6, MZB1, NAT1, NDC80, NDRG1, NDUFA2, NDUFAF4, NDUFB4, NEAT1,
NETO2, NFE2L3, NHERF1, NIP7, NLE1, NME1, NOC3L, NOLC1, NOP16, NOP2, NOP56, NPC2, NQO1, NR1D2, NRCAM, NRIP1, NT5E, NUP153, NUPR1, NUSAP1, NXT1, NXT2, OBSL1, ODC1, OLFM1,
OLR1, P2RX5, PAK1IP1, PBK, PBLD, PBXIP1, PCBP2, PDCD11, PDE4DIP, PDZK1, PELO, PEX11A, PHACTR2, PHC2, PHLDA1, PHLDA2, PIAS1, PIK3C2B, PIK3IP1, PIK3R1, PIR, PITPNC1, PLAT, PLAUR, PLBD1,
PLK1, PLK2, PLXNB1, PMM2, PNN, PNO1, PNP, PODXL, POLR1C, POLR1E, POLR1G, POLR3G, PPAT, PPIF, PPL, PPP2R5E, PPRC1, PRC1, PRKCD, PRNP, PRR15L, PRR7, PTGER2, PTGS2, PTHLH,
PTPRF, PTRH2, PUM3, PUS1, PUS7, PWP2, RAB5B, RASA1, RELB, RGS2, RGS4, RIOX2, RNASE1, RND3, RNF138, RPL36, RPL37A, RPP40, RPS27L, RRP12, RRP15, RRP1B, RRP9, RRS1, RSL1D1,
RXRA, S100A6, SACS, SARAF, SCO2, SEH1L, SELENBP1, SEMA3A, SERP1, SERPINE2, SFRP1, SH2B3, SHB, SINHCAF, SLC16A1, SLC20A1, SLC25A32, SLC27A3, SLC35F2, SLC5A6, SLC7A11, SMCHD1, SMYD2, SNX1, SOWAHC,
SOX9, SPRED2, SPRY1, SPRY2, SPRY4, SRC, SRM, SRPK1, SRPRB, STAT6, STC1, SULT1A1, SULT1A2, SULT1C2, SUOX, SYNCRIP, TACSTD2, TCN1, TCTA, TEX10, TFB2M, TFF1, TFF3, TFPI, TFPI2,
TFRC, TGFA, TIMM9, TLCD3A, TLR4, TM4SF1, TMEM158, TMEM185B, TMEM70, TMT1A, TNFRSF12A, TNFSF10, TOP2A, TPD52, TPP1, TRIB1, TRIB2, TRIM27, TSC22D3, TSEN2, TSLIG3A, TSPAN13, TSR1, TTC39A, TTK,
TUBB2A, TUBB2B, TXNIP, UCK2, UCP2, UPP1, URB1, URB2, UTP14A, UTP18, UTP3, VAMP1, VAMP8, VARS1, VCAN, VPS37B, VWA5A, WARS1, WDR12, WDR3, WDR43, WDR74, WDTC1, WWTR1, YBX3,
YRDC, ZFP36L1, ZMYND8, ZNF22, ZNF593, ZNHIT6
